Seocalcitol
Homo sapiens, Enrichr library LINCS L1000 Chem Pert Consensus Sigs

Set type: genes differentially expressed after treatment with a drug or compound
Resource: https://maayanlab.cloud/sigcom-lincs/#/Download

Up-regulated or higher (248):
CNPY3, TNNI1, GALNT12, CSRP3, ACTN2, TNFAIP2, RYR1, CSTA, SULT1C2, S100A14, G0S2, PDLIM4, RPL10, AKR1B1, FA2H, CHIC2, HK2, GOLGA8A, MAPK13, MOSPD1, RRAD, ADIRF, ARHGEF2, ALDH1A1, FGD6,
NET1, TSPAN1, FBLN1, SERPINB1, TCN1, SEMA3C, LARP6, CHAC1, ENO2, SLC2A3, SLC16A6, UPP1, ALDH3B1, NFKBIA, MTCL1, SLC47A1, KCNS3, CYBA, MYL4, FOSL2, MYL2, IL1B, GPRC5A, TIMM17B, EPHA2,
HSPB3, AGR2, G6PD, MUC5B, MYOZ1, SVIL, CEBPB, SLN, ATP2A2, LAMB3, MORC4, ACTC1, DUSP1, HBEGF, COX7A1, PDE4DIP, INSIG1, KRT18, MYL6B, TPPP3, MAGEA3, HMOX1, KRT8, AKR1C3, COL21A1,
CKM, ID1, HSPB8, FRZB, ZCCHC24, FN1, CETN2, MYOT, LIMCH1, SPINT2, EFEMP1, STMN2, GULP1, RGS4, PYGM, PLAAT3, DST, TLR4, DUSP5, MYOZ2, AMPD1, OSR2, FAM50A, AK1, CLIC3,
AKR1C2, EEF1A2, SEMA3B, TNNT3, BLVRA, CLGN, KRT13, SLC25A4, STC2, SERPINB6, TSPAN4, IL6, ALDH1A3, ADGRE5, AKR1C1, HAUS7, TPM3, AMIGO2, VEGFC, HSPB7, ACTA1, NAV3, PLAT, SMPX, NUSAP1,
TNNC1, PSCA, ASNS, CDC20, TNNC2, CLDN7, IGFBP6, SLC7A5, PRDX2, IRS1, LGALS3BP, CD55, LDB3, KLHL41, ENO3, RAMP1, MALL, TBX3, DDIT4, MB, PFKFB3, GEM, MYL1, IL1RN, AQP3,
STC1, ISL1, RHOF, SDC4, ITPR3, S100P, MYBPC1, NPY1R, PPP1R3C, PHLDA1, SLPI, CRISPLD2, SCD, CAB39, SFRP1, MDK, TSPAN8, TFF3, MEIS1, FGF13, NXN, WNT5A, PDGFD, HOPX, PDGFRA,
TTN, ECM1, CDKN1C, ABCC3, IL1A, BEX1, ITGAM, MYL3, DKK1, BCAP31, CRISP3, SNAP25, DLC1, PLPP3, COL6A2, VEGFA, DYSF, POPDC3, ZNF586, SLC19A2, CASQ2, TNNT1, MYH2, GABRE, PDLIM5,
SLC25A37, CRNN, CFD, COL14A1, FADS1, AXL, IL11, AREG, TFF1, DES, PLN, KRT19, KYNU, ZMIZ1, TRIM16, SLCO3A1, TGFA, CXCL12, NPC1, ATP2A1, TCEA2, LPAR1, SSPN, IGFBP3, CES1,
PDGFA, MGP, CLCN4, ADO, ABL1, NRIP1, OXA1L, HMGB3, TSKU, SLCO4A1, CEACAM6, TXNRD1, MYBPC2, MFAP4, INHBA, PGD, NSDHL, FBP1, TGM2, KRT7, AOPEP, TNNI2, ZNF185

Down-regulated or lower (244):
A1CF ABAT ACTN1 ACTR3 AK4 AKIRIN1 AMACR ANO3 ANPEP AOC1 APOBEC3B ARG1 ARL5A ARL6IP1 ARPC2 ASCL1 ASRGL1 ATP6V1B1 AUH BAALC BAMBI BCAM BCL11A BPGM BRD2
BRD4 BTG3 CA12 CA2 CADM1 CALB1 CAP1 CARMIL1 CCDC47 CCL2 CCNG1 CCR7 CD200 CD34 CD53 CD69 CDC25B CDKN1B CDO1 CELF2 CEP68 CEP70 CHI3L2 CHL1 CLCA1
CLDN3 CLDN8 CLU CNN3 COBL COL3A1 CX3CL1 CXADR CXCL10 CXCL13 CYTIP DEGS1 DMD DSC1 DSG1 DUSP8 ERAP1 ERAP2 EXPH5 F2RL1 FABP1 FAIM FAM107A FAM120A FAM171A1
FAR2 FCGBP FKBP11 FLG FNBP1L FOXO1 FZD6 GAL GBP1 GFAP GJA1 GLDC GLIPR1 GPA33 GPM6B GPR171 GPR88 GRAMD1C HLA-DQA1 HLA-DRA HLA-E HLA-F HMGCS2 HOXB6 HOXB7
HSD11B2 HSP90AA1 HSPA8 HSPB1 HSPD1 ID4 IFI27 IFIH1 IKZF1 IL16 IL1RAP IL6R IL7R IQGAP2 ITGA6 ITGAE ITM2B JADE2 JADE3 KLF9 KLK10 KLK7 KLK8 KRT1 KRT14
KRT2 KRT5 LAMP3 LAPTM4B LCE2B LIMS1 LPL LTB LTF LY75 LZTS3 MECOM MERTK MFAP3L MFHAS1 MMP12 MMP7 MMP9 MPO MRTFB MS4A12 MSRA MT1E MT1F MUC2
NEDD9 NMT2 NPR1 NSA2 NSMF OXTR PABPC3 PAH PBK PCK1 PCP4 PDE3B PDZD2 PDZK1IP1 PFKL PGAM1 PIK3R1 PLG PLPPR4 PON2 POSTN PPP1R16B PRKAR1A PRKAR2B PTGER3
QPRT RAB13 RAB40B RAP1B RCN1 REG3A RGS1 RGS2 RGS20 RHOC RIOX2 RPS27L RUNX3 S100A10 SCG2 SCGB1D2 SCGB2A2 SCN3A SEC62 SELL SERINC5 SESN1 SH3BGRL SHCBP1 SINHCAF
SIX3 SKAP1 SLC16A1 SLC26A2 SLC4A4 SMAD1 SNRPE SOD1 SORL1 SPON1 SPOP SPP1 SRC SRGN ST3GAL6 STAT3 SUV39H1 TARBP1 TARP TIMM17A TLE1 TLE4 TLK1 TM9SF3 TMX1
TNFSF10 TNFSF4 TOB1 TPD52 TPM4 TRIM22 TUBB2A TYRP1 UGT2B28 YWHAB ZFP36L2 ZG16 ZIC1 ZKSCAN1 ZMAT3 ZNF107 ZNF200 ZNF91 ZSCAN31
